Set: Metabolomic African American Racial GSE113091 1
Species: Homo sapiens
Database: Enrichr library RNAseq Automatic GEO Signatures Human
Study: GSE113091
Set type: genes differentially expressed between conditions of a GEO RNA-seq study

Up-regulated or higher (250):
ABCA1 ABI3BP AC004057.1 ADAR ADCY4 AGAP1 AKAP9 AMPD3 ANGPTL1 ANKRD12 APLF APOBEC3G APOL3 APOL6 ARHGEF40 ARL10 ARLN ATP5PF ATP6V0A2 B2M BDKRB1 BICD1 BID BPHL BTN3A1
C12orf76 C1QTNF1 C3 CA12 CAPRIN2 CARINH CCAR1 CCL11 CCL2 CCL5 CCN4 CD68 CD9 CEP170 CFB CFLAR CGNL1 CHKB CLSTN3 CNTNAP1 COL27A1 DDX60 DDX60L DHX58 DIAPH2
DIO2 DTX3L ECM2 EPG5 ERN1 ERO1A FER FER1L4 FGD6 FNDC3A FOSL1 FOXJ3 GBP2 GBP4 GFOD2 GOLGA8A GOLGA8B GOLGB1 HELZ2 HIVEP2 HLA-B HNRNPA3 HNRNPH1 HNRNPH3 HNRNPR
IDS IFI16 IFI35 IFITM1 IFITM3 IFNGR2 IL18BP IL33 IRF2 ITGA2 ITPR2 KDM1B KDM6B KIRREL3 KLC1 KLF10 LAMA1 LAP3 LATS1 LGALS3BP LMLN LNPEP LRRC49 LXN MAGT1
MARCKSL1 MEIS3 MICAL3 MLKL MNMIP1 MOB3C MPV17 MT-ATP6 MT-ATP8 MT-CO1 MT-CO2 MT-CO3 MT-CYB MT-ND2 MT-ND4 MT-ND4L MT-ND5 MT-ND6 MTATP6P1 MTCO1P12 MTND2P28 MTRFR MTRNR2L1 MTRNR2L11 MYBL1
MYO10 NAT10 NAV1 NAV2 NBPF19 NBPF26 NDUFA3 NDUFAF3 NEDD4 NFIL3 NFKB1 NFKB2 NFKBIA NFKBIZ NHS NLRC5 NR3C1 OSGEP P3H2 PAPPA PARP14 PARP9 PCNX1 PDE4C PDK1
PDZD2 PFKFB3 PIK3IP1 PLBD2 PLEKHA4 PLSCR1 PNPT1 PPFIBP1 PPM1K PPP1R12B PPP1R13B PROSER1 PRPF38B PRPF40A PSMB9 PSMD6 PSME1 PTGES PTPN3 PTPRM PXK RAB13 RBM25 RBM43 RBMS2
REL RGCC RICTOR RIPOR1 RLF RNF169 RNF213 ROBO1 RORA SACS SAMD4A SAMD9 SAMD9L SH3RF2 SHB SLC25A16 SLC25A17 SLC39A10 SLC39A8 SLC7A2 SOD2 SORL1 SP100 SP110 SPDL1
SRSF11 SSPN STARD13 STAT1 STAT2 SYNJ2 SYT15 TAB3 TAPBP TCTN1 TDRD7 THEMIS2 THUMPD1 TIMP1 TMEM179B TMEM45A TMEM69 TNFAIP2 TNFSF10 TNFSF15 TNS3 TOP2B TPP1 TRIM14 TRIM22
TRIM38 TRIM47 TRIM69 TRIO TSPAN6 UBA7 UBALD2 UBLCP1 USP34 USP42 USP54 VCAM1 WDFY2 WSB1 XAF1 XRN1 ZC3H12C ZC3H14 ZFYVE26 ZNF124 ZNF133 ZNF292 ZNF616 ZNF789 ZNFX1

Down-regulated or lower (250):
ABHD17A ABR AC234582.1 ACAN ADAMTSL5 ADH5 AGAP2 AJM1 AKT1S1 ALDH3B1 ALPL ANKRD30BL ANLN AP2A1 APBB1 ARHGEF17 ARHGEF25 ATP2B4 ATP5MC2 ATPSCKMT BAP1 BBLN BLVRB CACNA1H CAV1
CCDC80 CD248 CD81 CEBPB CHP1 CNN2 COL15A1 COL18A1 COL6A1 COL6A2 COPZ1 CORO1B CPTP CRAT CREBL2 CRYAB CTXN1 DAP3 DCK DCUN1D4 DEPP1 DMPK DPYSL2 DSTYK DVL1
E2F4 ECI1 EEF2 EFEMP1 EFS EHD1 EIF3F ENTREP3 EPAS1 EPHB4 EPN1 ERF EVA1B EVI5L FAM20C FAM50B FARP1 FBXL6 FEZ1 FGD1 FHL1 FKBP8 FLOT1 FOXJ2 FSCN1
GAA GAS6 GASK1B GJA1 GLMP GPAA1 GPC1 GPC6 GPCPD1 GPX4 H2AC6 H2AZ2 H4C3 HADHA HDAC5 HGH1 HHEX HOXA7 HSF1 HSPA1B HSPB2-C11orf52 IDUA INTS5 IP6K1 IRAG1
IRF2BP1 IRF2BPL JUND KCND3 KLF16 KLF2 KMT5A LHPP LMF2 LMNA LRP10 LRP3 LTBP2 LTBR LYNX1 MAP1A MAP1LC3A MAP2K2 MARVELD1 MAT2A MAZ MBLAC2 MEGF9 MGARP MGAT1
MKNK2 MLLT1 MOB3A MPG MRPS12 MTSS2 MXRA8 NDUFS7 NIBAN1 NME6 NR1D2 NR2F2 NRSN2 NSMAF NUDT4 OBSL1 PALS1 PCBP4 PCDHGB4 PDGFRB PEAR1 PFN2 PGLS PHLDA3 PKN1
PLEKHO2 PLIN3 PLXNB2 PLXND1 PNMA1 PNPLA2 PNPLA6 POLRMT POR PPDPF PPP1R9B PPP3CB PRKAR2A PRR14 PSMB4 PTDSS1 PTK7 PTMS PYGB R3HDM4 RAB14 RAD21 RARA RBM14 RHOBTB3
RNF187 RNH1 RP1-34B20.21 RPL41 RPL7 RPL7A RPLP0 RPLP1 RPLP2 RPS19 RTN3 S100A6 SARS1 SBF1 SCAMP2 SCAMP4 SCARF2 SDF4 SESN2 SET SF1 SF3B2 SHC1 SLC1A5 SLC20A2
SLC25A1 SLC25A6 SLC2A4RG SLC38A10 SLC48A1 SNHG32 SNPH SNX18 SOS1 SOX12 SPATA20 SPON2 SRSF8 SSBP4 SSTR1 ST6GAL1 STARD7 STEAP3 STX10 SUN2 SYPL1 SYPL2 TBC1D17 TLE5 TMEM115
TMEM250 TMEM97 TNFRSF1A TNPO3 TOM1L2 TRAF7 TRIB2 TRIM28 TRIP6 TSC22D4 TSPAN3 TUBB4B UBE2E3 UFC1 UQCR10 USP20 VASN VAT1 ZBTB45 ZDHHC8 ZMYND19 ZNF282 ZNF580 ZNF703 ZNF865
